Organism: Homo sapiens
Source: Enrichr library LINCS L1000 Chem Pert
Set type: genes differentially expressed after treatment with a drug or compound
Resource: https://clue.io/

Up-regulated or higher (18):
GTF2E2 RRP8 ARID5B ADH5 CASP6 DIO1 ERLIN1 CDHR1 TCEA2 CCDC93 CREB1 HCRT AURKA ACO2 ADCY2 AVP RBM15B ERG

Down-regulated or lower (19):
- LMX1B (LIM homeobox transcription factor 1 beta)
- PTPN21 (protein tyrosine phosphatase non-receptor type 21)
- OR10J1 (olfactory receptor family 10 subfamily J member 1)
- CAD (carbamoyl-phosphate synthetase 2, aspartate transcarbamylase, and dihydroorotase)
- ARHGAP19 (Rho GTPase activating protein 19)
- EPS8 (EGFR pathway substrate 8, signaling adaptor)
- PDE4A (phosphodiesterase 4A)
- XK (X-linked Kx blood group antigen, Kell and VPS13A binding protein)
- TFDP1 (transcription factor Dp-1)
- ARHGAP22 (Rho GTPase activating protein 22)
- MRPS16 (mitochondrial ribosomal protein S16)
- MAPK13 (mitogen-activated protein kinase 13)
- CTNNA1 (catenin alpha 1)
- GUCY1B2 (guanylate cyclase 1 soluble subunit beta 2 (pseudogene))
- CEP290 (centrosomal protein 290)
- EED (embryonic ectoderm development)
- ARAP3 (ArfGAP with RhoGAP domain, ankyrin repeat and PH domain 3)
- PRR16 (proline rich 16)
- IFNA14 (interferon alpha 14)

Set: CPC014 VCAP 6H-ei-332-10.0
